Gene list: CPC006 LOVO 6H-BRD-K92301463-10.0
Species: Homo sapiens
Database: Enrichr library LINCS L1000 Chem Pert
Set type: genes differentially expressed after treatment with a drug or compound
Resource: https://clue.io/

Up-regulated or higher (74):
ABCC6 ADCY2 ADH5 AGK AGRN ALDH3A1 ALDH3A2 ALDOB AMZ2 ANK1 ANKRD12 AOX1 ARG2 ASRGL1 ATP2C1 ATXN10 BCL2 BMAL1 BNC2 C2orf68 CANT1 CASKIN2 CD24 CD81 CEP97
CLN3 CRYGA CRYGC CTTN DCAF11 DICER1 EMX1 EP300 ERGIC3 FGFR3 HSP90B1 IFFO1 ITPR3 KANSL1L KCND3 KLK8 KRT12 LAIR1 LGALS3BP LOC100170939 LRRC41 MAB21L2 MAPK14 MAX METTL4
MYH10 NOC2L NPRL3 NR0B1 NR0B2 NRCAM PBX1 PHGDH PKLR PLXNB2 PMEPA1 POLD4 PTK2B RASGRP2 RGS5 RPAP1 RPL18 SMC1A SYNGR3 TMEM231 WASHC3 WNT7A WSB2 ZNF355P

Down-regulated or lower (57):
- BRF2 (BRF2 general transcription factor IIIB subunit)
- TFEB (transcription factor EB)
- TAF1D (TATA-box binding protein associated factor, RNA polymerase I subunit D)
- LOC728855
- COPS8 (COP9 signalosome subunit 8)
- IGHM (immunoglobulin heavy constant mu)
- NOP14-AS1 (NOP14 antisense RNA 1)
- KNG1 (kininogen 1)
- ZWINT (ZW10 interacting kinetochore protein)
- PWP1 (PWP1 homolog, endonuclein)
- BLMH (bleomycin hydrolase)
- ATXN1 (ataxin 1)
- FOXN1 (forkhead box N1)
- ST7 (suppression of tumorigenicity 7)
- RNPS1 (RNA binding protein with serine rich domain 1)
- BNIP3 (BCL2 interacting protein 3)
- ZNF83 (zinc finger protein 83)
- IL13RA1 (interleukin 13 receptor subunit alpha 1)
- HTR3A (5-hydroxytryptamine receptor 3A)
- CRB1 (crumbs cell polarity complex component 1)
- ADAMTS8 (ADAM metallopeptidase with thrombospondin type 1 motif 8)
- ANK2 (ankyrin 2)
- CNPPD1 (cyclin Pas1/PHO80 domain containing 1)
- EDDM3B (epididymal protein 3B)
- CDKN1C (cyclin dependent kinase inhibitor 1C)
- KCNA2 (potassium voltage-gated channel subfamily A member 2)
- G3BP2 (G3BP stress granule assembly factor 2)
- CEP85 (centrosomal protein 85)
- IGFALS (insulin like growth factor binding protein acid labile subunit)
- ZNF821 (zinc finger protein 821)
- TXNRD1 (thioredoxin reductase 1)
- MYBL2 (MYB proto-oncogene like 2)
- KCTD5 (potassium channel tetramerization domain containing 5)
- C6orf62 (chromosome 6 open reading frame 62)
- PLEKHH3 (pleckstrin homology, MyTH4 and FERM domain containing H3)
- CALY (calcyon neuron specific vesicular protein)
- CTNNA1 (catenin alpha 1)
- SLC2A6 (solute carrier family 2 member 6)
- LHCGR (luteinizing hormone/choriogonadotropin receptor)
- UCP3 (uncoupling protein 3)
- CFAP68 (cilia and flagella associated protein 68)
- NRG1 (neuregulin 1)
- CUL4B (cullin 4B)
- DYNLL1 (dynein light chain LC8-type 1)
- AK2 (adenylate kinase 2)
- BABAM2 (BRISC and BRCA1 A complex member 2)
- TANC2 (tetratricopeptide repeat, ankyrin repeat and coiled-coil containing 2)
- TM2D1 (TM2 domain containing 1)
- BCL7A (BAF chromatin remodeling complex subunit BCL7A)
- KCNK7 (potassium two pore domain channel subfamily K member 7)
- GNB1L (G protein subunit beta 1 like)
- HNRNPH2 (heterogeneous nuclear ribonucleoprotein H2)
- HAB1
- CLN5 (CLN5 lysosomal BMP synthase)
- ABHD5 (abhydrolase domain containing 5, lysophosphatidic acid acyltransferase)
- ITCH (itchy E3 ubiquitin protein ligase)
- PTPRA (protein tyrosine phosphatase receptor type A)
